Organism: Homo sapiens
Source: Harmonizome dataset Tahoe Therapeutics Tahoe 100M Perturbation Atlas
Set type: drug perturbation
Association: gene-drug perturbation associations by differential expression of gene following drug perturbation
Measurement: gene expression by RNA-seq

Increased expression (100):
COL6A3, SPARC, FN1, TRIO, FNDC3B, VEGFA, ATP13A3, CADM1, MYH9, SPOCK1, CXCL8, SERPINE1, EXT1, KCNMA1, SMAD3, PTK2, LOXL2, HIVEP2, CD44, PLEC, PABPC1, NDRG1, COL5A1, KLF7, PDE10A,
COL1A1, MTSS1, TNIP1, UBR5, SLC39A14, PRELID2, ELL2, ARRDC3, EEF2, ICAM1, NAV2, EGFR, RUNX1, ALCAM, TNS1, CCNL1, SPTBN1, TNFRSF10B, ITGA5, B2M, PTPRJ, COL7A1, ZFAND3, LPP, STAT1,
RERE, RICTOR, NAMPT, ECE1, VMP1, KIAA1217, APP, PPP3CC, ADM, SHB, BHLHE40, COL1A2, SOD2, RBMS3, CLIC4, FLNA, RBM39, DST, MRTFA, ROBO1, LAMC1, CAMTA1, MAP4K4, AKT3, PACSIN2,
MED13L, RPL37A, KMT2C, ESYT2, HILPDA, YWHAQ, FMNL2, SPAG9, FAM20C, TFG, MEF2A, RARB, DPYD, GOLGA4, ZNF292, UGCG, OGA, LTBP1, NEDD4L, QKI, COL4A2, ADAM17, PPP2R2A, USP34, PDE8A

Decreased expression (100):
- IGFBP3 (insulin like growth factor binding protein 3)
- HSPA5 (heat shock protein family A (Hsp70) member 5)
- GAPDH (glyceraldehyde-3-phosphate dehydrogenase)
- VIM (vimentin)
- MT2A (metallothionein 2A)
- LOX (lysyl oxidase)
- TIMP3 (TIMP metallopeptidase inhibitor 3)
- HSP90B1 (heat shock protein 90 beta family member 1)
- STC1 (stanniocalcin 1)
- MARCKS (myristoylated alanine rich protein kinase C substrate)
- TMSB10 (thymosin beta 10)
- AHNAK (AHNAK nucleoprotein)
- LGALS1 (galectin 1)
- MAP1B (microtubule associated protein 1B)
- EGR1 (early growth response 1)
- ZBTB20 (zinc finger and BTB domain containing 20)
- CANX (calnexin)
- LIMS1 (LIM zinc finger domain containing 1)
- PHLDA1 (pleckstrin homology like domain family A member 1)
- ERRFI1 (ERBB receptor feedback inhibitor 1)
- FBN1 (fibrillin 1)
- TOP2A (DNA topoisomerase II alpha)
- PDLIM5 (PDZ and LIM domain 5)
- RND3 (Rho family GTPase 3)
- S100A10 (S100 calcium binding protein A10)
- DUSP6 (dual specificity phosphatase 6)
- PALLD (palladin, cytoskeletal associated protein)
- MYADM (myeloid associated differentiation marker)
- SLC4A7 (solute carrier family 4 member 7)
- CALM1 (calmodulin 1)
- KLF6 (KLF transcription factor 6)
- WWTR1 (WW domain containing transcription regulator 1)
- H1-0 (H1.0 linker histone)
- HMGA1 (high mobility group AT-hook 1)
- SLC38A2 (solute carrier family 38 member 2)
- TAGLN2 (transgelin 2)
- LMAN1 (lectin, mannose binding 1)
- IQGAP1 (IQ motif containing GTPase activating protein 1)
- CLMP (CXADR like cell adhesion molecule)
- RSU1 (Ras suppressor protein 1)
- ARL6IP1 (ARL6 interacting reticulophagy regulator 1)
- DPYSL2 (dihydropyrimidinase like 2)
- GOLGB1 (golgin B1)
- FOXP1 (forkhead box P1)
- F3 (coagulation factor III, tissue factor)
- RRBP1 (ribosome binding protein 1)
- SEC24D (SEC24 homolog D, COPII component)
- SPDYA (speedy/RINGO cell cycle regulator family member A)
- PTPRF (protein tyrosine phosphatase receptor type F)
- IFI6 (interferon alpha inducible protein 6)
- VCL (vinculin)
- MMP3 (matrix metallopeptidase 3)
- ANKRD28 (ankyrin repeat domain 28)
- ZBTB38 (zinc finger and BTB domain containing 38)
- GNB1 (G protein subunit beta 1)
- PDIA4 (protein disulfide isomerase family A member 4)
- CAVIN1 (caveolae associated protein 1)
- ANKRD12 (ankyrin repeat domain 12)
- SORBS2 (sorbin and SH3 domain containing 2)
- ZNF644 (zinc finger protein 644)
- HDLBP (high density lipoprotein binding protein)
- NFATC2 (nuclear factor of activated T cells 2)
- MTHFD1L (methylenetetrahydrofolate dehydrogenase (NADP+ dependent) 1 like)
- CENPE (centromere protein E)
- KTN1 (kinectin 1)
- SEC31A (SEC31 homolog A, COPII component)
- HM13 (histocompatibility minor 13)
- GNAI2 (G protein subunit alpha i2)
- ITGA2 (integrin subunit alpha 2)
- SLC7A11 (solute carrier family 7 member 11)
- MT1X (metallothionein 1X)
- CEP350 (centrosomal protein 350)
- MBNL1 (muscleblind like splicing regulator 1)
- INHBA (inhibin subunit beta A)
- BTG1 (BTG anti-proliferation factor 1)
- COL6A1 (collagen type VI alpha 1 chain)
- PCNP (PEST proteolytic signal containing nuclear protein)
- ADAMTS6 (ADAM metallopeptidase with thrombospondin type 1 motif 6)
- LTN1 (listerin E3 ubiquitin protein ligase 1)
- SCD (stearoyl-CoA desaturase)
- NUP98 (nucleoporin 98 and 96 precursor)
- GLIS3 (GLIS family zinc finger 3)
- LMO4 (LIM domain only 4)
- IGFBP7 (insulin like growth factor binding protein 7)
- GBE1 (1,4-alpha-glucan branching enzyme 1)
- TRAM1 (translocation associated membrane protein 1)
- KDELR1 (KDEL endoplasmic reticulum protein retention receptor 1)
- MTDH (metadherin)
- AHI1 (Abelson helper integration site 1)
- NEK11 (NIMA related kinase 11)
- DGKI (diacylglycerol kinase iota)
- FAM114A1 (family with sequence similarity 114 member A1)
- GCC2 (GRIP and coiled-coil domain containing 2)
- FAF2 (Fas associated factor family member 2)
- WASF2 (WASP family member 2)
- RABGEF1 (RAB guanine nucleotide exchange factor 1)
- TMEM158 (transmembrane protein 158)
- ZMYM4 (zinc finger MYM-type containing 4)
- MCPH1 (microcephalin 1)
- SEPTIN2 (septin 2)

Set: Altretamine_HS-578T
Altretamine perturbation in HS-578T cell line (Tahoe Therapeutics)
